Gene list: BF-63-DQ96_0.01uM
Species: Homo sapiens
Database: Harmonizome dataset NIBR DRUG-seq U2OS MoA Box Gene Expression Profiles
Description: Dose=0.01uM, Thrombopoietin Receptor (TpoR) Agonists;Signal Transduction Modulators targeting MPL (Novartis)
Set type: drug perturbation
Association: gene-drug perturbation associations by differential expression of gene following drug perturbation
Measurement: gene expression by RNA-seq

Increased expression (3):
PPDPF, BUD31, ACTR1A

Decreased expression (3):
INO80, SLC6A9, FAF2
